CPC004 HA1E 24H-brazilin-10.0
Homo sapiens, Enrichr library LINCS L1000 Chem Pert

Set type: genes differentially expressed after treatment with a drug or compound
Resource: https://clue.io/

Up-regulated or higher (99):
- ITGA2B (integrin subunit alpha 2b)
- HSD17B11 (hydroxysteroid 17-beta dehydrogenase 11)
- FAM234B (family with sequence similarity 234 member B)
- TMEM50A (transmembrane protein 50A)
- MBNL1 (muscleblind like splicing regulator 1)
- CDHR1 (cadherin related family member 1)
- ANXA11 (annexin A11)
- EP300 (EP300 lysine acetyltransferase)
- PKP3 (plakophilin 3)
- ASRGL1 (asparaginase and isoaspartyl peptidase 1)
- ZNF821 (zinc finger protein 821)
- MELK (maternal embryonic leucine zipper kinase)
- FUT1 (fucosyltransferase 1 (H blood group))
- ACTG1 (actin gamma 1)
- CGGBP1 (CGG triplet repeat binding protein 1)
- SMG7-AS1 (SMG7 antisense RNA 1)
- GPD2 (glycerol-3-phosphate dehydrogenase 2)
- PTGES (prostaglandin E synthase)
- DNASE1L2 (deoxyribonuclease 1 like 2)
- CYP2J2 (cytochrome P450 family 2 subfamily J member 2)
- APOOL (apolipoprotein O like)
- MAPRE3 (microtubule associated protein RP/EB family member 3)
- SLC14A2 (solute carrier family 14 member 2)
- BTN3A3 (butyrophilin subfamily 3 member A3)
- HDAC6 (histone deacetylase 6)
- ZNF83 (zinc finger protein 83)
- ADAM23 (ADAM metallopeptidase domain 23)
- CCL25 (C-C motif chemokine ligand 25)
- CDK13 (cyclin dependent kinase 13)
- ASGR1 (asialoglycoprotein receptor 1)
- ERBB3 (erb-b2 receptor tyrosine kinase 3)
- DYRK2 (dual specificity tyrosine phosphorylation regulated kinase 2)
- APEH (acylaminoacyl-peptide hydrolase)
- SYNGR3 (synaptogyrin 3)
- IGHA1 (immunoglobulin heavy constant alpha 1)
- C2CD5 (C2 calcium dependent domain containing 5)
- ERG (ETS transcription factor ERG)
- DYNC1LI1 (dynein cytoplasmic 1 light intermediate chain 1)
- ITPR2 (inositol 1,4,5-trisphosphate receptor type 2)
- MVB12B (multivesicular body subunit 12B)
- C2CD3 (C2 domain containing 3 centriole elongation regulator)
- CTF1 (cardiotrophin 1)
- GYS1 (glycogen synthase 1)
- COL8A2 (collagen type VIII alpha 2 chain)
- ARHGEF6 (Rac/Cdc42 guanine nucleotide exchange factor 6)
- HSPH1 (heat shock protein family H (Hsp110) member 1)
- APOE (apolipoprotein E)
- PTK2B (protein tyrosine kinase 2 beta)
- ALDOB (aldolase, fructose-bisphosphate B)
- JPT2 (Jupiter microtubule associated homolog 2)
- OXSR1 (oxidative stress responsive kinase 1)
- BAX (BCL2 associated X, apoptosis regulator)
- CCR3 (C-C motif chemokine receptor 3)
- INVS (inversin)
- TMEM258 (transmembrane protein 258)
- SNCA (synuclein alpha)
- EED (embryonic ectoderm development)
- CD40 (CD40 molecule)
- EEF1D (eukaryotic translation elongation factor 1 delta)
- CEP97 (centrosomal protein 97)
- TUBB6 (tubulin beta 6 class V)
- LAMA3 (laminin subunit alpha 3)
- COPS8 (COP9 signalosome subunit 8)
- CASP6 (caspase 6)
- UBE2C (ubiquitin conjugating enzyme E2 C)
- NR0B2 (nuclear receptor subfamily 0 group B member 2)
- KRT5 (keratin 5)
- CANT1 (calcium activated nucleotidase 1)
- CLN3 (CLN3 lysosomal/endosomal transmembrane protein, battenin)
- NOSIP (nitric oxide synthase interacting protein)
- WASHC3 (WASH complex subunit 3)
- APOB (apolipoprotein B)
- DNAJC9 (DnaJ heat shock protein family (Hsp40) member C9)
- IFNGR1 (interferon gamma receptor 1)
- IL16 (interleukin 16)
- CA4 (carbonic anhydrase 4)
- ITGBL1 (integrin subunit beta like 1)
- BAZ2A (bromodomain adjacent to zinc finger domain 2A)
- AGPAT2 (1-acylglycerol-3-phosphate O-acyltransferase 2)
- SMC1A (structural maintenance of chromosomes 1A)
- CDH3 (cadherin 3)
- C11ORF48
- NPAT (nuclear protein, coactivator of histone transcription)
- ANP32A (acidic nuclear phosphoprotein 32 family member A)
- ATP2B2 (ATPase plasma membrane Ca2+ transporting 2)
- ERLIN1 (ER lipid raft associated 1)
- CD81 (CD81 molecule)
- C12orf43 (chromosome 12 open reading frame 43)
- AIRIM (AFG2 interacting ribosome maturation factor)
- RNF34 (ring finger protein 34)
- VIPAS39 (VPS33B interacting protein, apical-basolateral polarity regulator, spe-39 homolog)
- BMP7 (bone morphogenetic protein 7)
- ABHD4 (abhydrolase domain containing 4, N-acyl phospholipase B)
- AFF1 (ALF transcription elongation factor 1)
- CAT (catalase)
- PMM2 (phosphomannomutase 2)
- UTP14A (UTP14A small subunit processome component)
- ADAM10 (ADAM metallopeptidase domain 10)
- LILRB3 (leukocyte immunoglobulin like receptor B3)

Down-regulated or lower (171):
ABCG1, ABI2, ACAA2, ACKR1, ADCK2, ADCY2, ADGRE5, ADSL, AKAP13, AKR1C3, AKT1, AKTIP, ALG8, ALPL, AMOT, ANAPC5, ANGPT2, ANK1, AOX1, AP1M2, AP3D1, APMAP, ARHGAP19, ARHGAP22, ARHGAP28,
ARHGAP32, ARHGAP33, ARID5B, ATF7IP, B9D1, BATF, BBIP1, BBLN, BCLAF1, BIN3-IT1, BRD3OS, BTRC, CA12, CACNB1, CALHM2, CALM1, CAPZA2, CBFA2T2, CCL5, CD24, CD28, CD36, CD44, CD7, CDC14B,
CDC23, CDC25A, CDC42EP1, CDKL3, CDKN2D, CEP135, CETN2, CHRDL1, CHRNG, CIZ1, CLEC7A, CLN3, CLN8, CLPX, CLTA, CNOT6, COCH, COPZ1, COX7C, CPA2, CPNE6, CREBBP, CREBZF, CRIPT, CSNK1A1,
DAAM2, DBP, DCK, DDAH1, DDR1, DHRS12, DHX29, DLG3, DLGAP1, DLGAP4, DNAI2, DNAJC6, DNPH1, DOCK9, DOK4, EAF2, EFHD1, EI24, EIF3M, EIF5A, ENPP1, EP400, EPS8L2, ETF1, EXTL1,
FAIM, FTSJ1, GABBR2, GET1, GMNN, GNAI3, GNB5, GNL3L, GRN, H2AZ2, H4C4, HBB, HFE, HLA-DRA, HMGCS1, HSP90AA1, IGF2R, IL27RA, INKA2, IQCH, ITPKC, KCTD5, KLK13, KNOP1, LAMB4,
LHFPL6, LMX1B, LRFN4, MAPKAPK2, MYO10, MYO15B, NALF2, NAXD, NOTCH1, NPR2, NPY4R, NQO2, NR2E3, NR3C1, NUP133, ODR4, P4HA2, POP4, PPID, PPP2R5D, PROM1, PSMD9, PTPN13, PVALB, PVR,
PXMP2, PXN, PYY, RADX, RBM12B, SPAG7, SSBP2, SUGCT, TENT4A, TIPARP, TMED10, TMEM109, TMEM230, TMEM268, TMPRSS3, TP53BP1, TRIM2, XBP1, ZFAND5, ZNF10, ZNF132
